# CPC005 A549 6H-bisindolylmaleimide iv-10.0

Organism: Homo sapiens
Source: Enrichr library LINCS L1000 Chem Pert
Set type: genes differentially expressed after treatment with a drug or compound
Resource: https://clue.io/

Up-regulated or higher (55):
ADARB1, ADRB3, AFF1, AKR1C2, ALDH1A3, ALDH3A2, ALOX5AP, AMDHD2, AP1M2, APBA1, AQP1, ASS1, ATP6V1E1, AURKA, B9D2, BAZ2A, C1orf35, CA4, CEP72, CEP76, CIB2, CLDN7, CTBP2, DCTD, DDIT4,
DDX49, DLEC1, DNAJC12, DNMT3L, DOCK6, EHD2, EIF3M, EMC7, ERG28, FAM149B1, FAM234B, FBXL12, GAPDH, GLP2R, HDAC6, HDC, HEG1, ITFG1, KRT4, LILRB3, MPC2, NOS3, NTRK2, OXA1L, PPFIBP2,
PPIA, TANC2, TCF12, XBP1, ZNF821

Down-regulated or lower (28):
ALDH4A1, UBQLN2, KATNA1, FERMT2, DRD1, GFPT1, MRPL15, EPHB1, CD93, GLRX, CRYZ, EPAS1, ATP6V0E1, YME1L1, ARID3B, ARL3, PUS7L, DKFZP434A062, ERAL1, TSR3, MSX1, EFCAB11, EIF1AX, DUSP4, AASS,
KAT8, DUSP7, PPP1R14B
